Set: Chlormadinone Acetate-2000 mg/kg in CMC-Rat-Kidney-3d
Species: Rattus norvegicus
Database: Enrichr library DrugMatrix
Set type: genes differentially expressed in rat or human cells and tissues after a compound
Resource: https://ntp.niehs.nih.gov/drugmatrix/

Up-regulated or higher (301):
Abcb6, Acad8, Acadm, Acadvl, Acly, Acox1, Acsl3, Acsl4, Acsm2, Acss2, Acta2, Adamts1, Adnp, Adora3, Agxt2, Aifm1, Akr7a3, Alb, Anapc11, Ankrd10, Anp32e, Anxa1, Ap3m1, Apoc1, Apoo,
Atf3, Atp1b1, Atp5f1a, Atp5mc1, Atp5mc2, Bambi, Baz1b, Bend5, Bmp4, Bnip1, Bpnt1, Bri3, Brox, Btf3, Btg2, C5h1orf210, C7h8orf82, Ca2, Cand1, Cd99l2, Cdv3l1, Chmp5, Cisd1, Cltrn, Cmbl,
Cmpk1, Cndp1, Cnn3, Cog2, Col4a5, Coprs, Cops4, Cox14, Cox7b, Cpeb4, Crb3, Crem, Cryab, Ctsl, Cx3cl1, Cxcl10, Cycs, Cyp2e1, Dhtkd1, Dio1, Dlg1, Dmac2, Dock8, Dpp4, Dus1l,
Dusp11, Dusp5, Egln1, Egr1, Egr2, Ehhadh, Eif4a1, Eif5, Emc2, Enpep, Ephx2, Erlin1, Etnk1, F3, Fahd1, Fahd2a, Fat1, Fbxw5, Fcho2, Fgf9, Flna, Fmc1, Fos, Ftcd, Fxyd2,
G0s2, Gadd45a, Gal, Galnt11, Gc, Gclc, Gclm, Gdi2, Gem, Glod5, Glul, Gnpnat1, Grhpr, Gsta2, Gsta3, Gstt3, Gucy1b2, H1f0, Haao, Hadhb, Hao2, Herpud1, Higd2a, HIST1H4B, Hnrnpk,
Hnrnpm, Hp, Hspa5, Hspa8, Iah1, Id3, Ifrd1, Inhbe, Inmt, Ipo7, Irf2bpl, Itm2c, Itpa, Ivd, Ivns1abp, Jade1, Jun, Junb, Kctd6, Kgd4, Khk, Klf6, Kmo, Kti12, Lamp1,
Ldhd, LOC103690178, LOC302085, LOC685548, LOC690109, Lypla1, Macrod1, Man2c1, Map4k3, Mat2b, Mccc1, Mcrip2, Me1, Mecom, Mif, Minpp1, Mpc1, Mpp1, Mrfap1, Mrps33, Msmo1, Mtmr11, Mtmr6, Nat8f3, Ndel1,
Ndufa5, Ndufb11, Ndufb8, Nedd4, Nfe2l2, Nlgn2, Nnt, Nr1h4, Ntmt1, Nubp1, Odc1, Ogfrl1, Osbpl9, Osgin1, Pacsin2, Pcca, Pck1, Pecr, Pef1, Per1, Pfdn5, Pgrmc1, Pnpt1, Pnrc1, Pnrc2,
Podxl, Polr2f, Popdc2, Ppfia4, Ppfibp1, Ppp1ca, Ppp1cb, Ppp1cc, Ppp1r1a, Ppp2ca, Prdx1, Prelid1, Prss8, Psmb3, Psmb7, Psmc2, Psme4, Ptcd3, Rb1, Rbm39, RGD1564906, Rgs2, Rhoc, Rida, Ripk4,
Rnf128, Rnf139, Rnpep, Rpl12, Rpl23, Rpl39, Rpl6, Rps17, Rps20, Rps3a, Sar1b, Sc5d, Scn1b, Sctr, Sdcbp, Sephs2, Serpina3c, Sertad1, Sik1, Slc25a25, Slc25a30, Slc2a1, Slc37a4, Slc38a2, Slco1a8,
Smagp, Snx2, Sostdc1, Spcs3, Srsf11, Ssc4d, Stradb, Sult1c2a, Tacr1, Tbca, Tcp1, Tgif1, Thada, Thnsl2, Timm13, Timm17a, Tm9sf2, Tmed2, Tmed7, Tmem252, Tmem256, Tmlhe, Tnfrsf12a, Tns1, Trak2,
Trpm7, Tsc22d1, Txn1, Txnip, Ube2j2, Ube2v2, Ubqln1, Ubr5, UGT1A6, Uqcrc2, Uso1, Usp40, Vegfa, Vkorc1, Vmp1, Vps25, Vps29, Wls, Xpo1, Yrdc, Ythdf3, Ywhah, Zfp36, Zfp36l1, Zfp36l2,
Zfx

Down-regulated or lower (299):
Abhd14b, Acaa2, Acadl, Acads, Acy1, Adi1, Auh, Aif1, Ak3, Ak4, Akr1a1, Akr1b1, Aldh6a1, Amfr, Anapc2, Anapc5, Ankrd13c, Anpep, Anxa5, Ap2m1, Apcs, Apeh, Apoe, Arhgef18, Arl6ip5,
Arl8b, Atp5f1c, Atp5f1d, Atp5mf, Atp5pb, Atp5po, Atp6v0e2, Atp6v1c1, Atp6v1f, Babam2, Bckdk, Bmal1, Bola3, Bpgm, Btbd1, C13h1orf115, C1qbp, Capn15, Cavin3, Ccng1, Cd63, Cd74, Cdc42, Cfl1, Chpt1,
Churc1, Ciapin1, Cib1, Clcn1, Clta, Cnpy3, Col6a3, Comt, Copb2, Cope, Cops9, Cotl1, Cox5a, Cox7a2l, Cpd, Csrp1, Cstb, Ctsd, Ctsh, Cuta, Cxcl12, Cxxc5, Dao, Dcn, Dcxr,
Ddit4l, Ddx27, Dgkg, Dhrs11, Dnajc9, Dnpep, Dnttip2, Dpp7, Dpys, Dusp7, Ece1, Echs1, Eef1b2, Eef1g, Efr3a, Egf, Eif2s1, Epcam, Erp29, Espn, Etfb, Ethe1, Fam120a, Fbln5, Fcgrt,
Fem1b, Fhl1, Fmo1, Fn3k, Folr1, Fth1, G6pc1, Gabarap, Gamt, Gchfr, Ggh, Gk, Gpat4, Gpx3, Hmga2, Hmgb1, Hmgn1, Hspa2, Hspe1, Ibsp, Id2, Idh3g, Igfbp5, Immt, Isyna1,
Kank1, Kdelr1, Kiaa1191, Lactb2, Lamtor2, Ldha, Ldhal1, Ldhb, LOC100910973, Lrp2, Lrpap1, Ltbp4, Lypla2, Lyz2, Maf, Maf1, Mag, Mdh2, Micos10, Mpnd, Mpst, Mrpl11, Mrpl14, Mrpl17, Mrpl27,
Mrpl30, Mrpl53, Mrps12, Mrps16, Mrps35, Msrb1, Mxd4, Nap1l4, Ndrg1, Ndufb10, Ndufb5, Ndufs7, Ninj1, Nlrp6, Nme2, Nptxr, Nr1h3, Nrep, Nudt4, Oxa1l, Pah, Pccb, Pcolce, Pdia3, Pgam1,
Pgk1, Phlda3, Pklr, Plaa, Plau, Plbd2, Pllp, Plod2, Plpbp, Plpp3, Pmm2, Pmpca, Pnpla2, Prdx2, Psat1, Psma6, Psmb4, Psmc5, Psme1, Psme2, Psmg1, Pth2r, PTHR1, Ptpn11, Ptprj,
Pts, Pttg1ip, Pxmp2, Rack1, Ran, Ranbp1, Rarres2, Rars2, Rbp1, Ren, Rere, Rhog, Rhot1, Rnasek, Rnf10, Rpl10a, Rpl29, Rpl32, Rpl35a, Rps11, Rps6, Rps8, Rpsa, RT1-Da, Rtl8a,
S100a13, S100a16, S100a4, Samm50, Sdhd, Sec11a, Selenop, Selenow, Septin2, Sert1, Slc16a1, Slc22a1, Slc22a2, Slc22a5, Slc25a10, Slc25a3, Slc35c1, Slc3a1, Slc7a7, Smad5, Smpd1, Snrnp27, Snrpb, Snx3, Snx5,
Sod1, Sparc, Spp1, Spp2, Srrm2, St6galnac3, Stard7, Stmn1, Stmp1, Sumo3, Swi5, Tagln, Taldo1, Tff3, Tgm2, Tgoln2, Thap3, Tie1, Tln1, Tmbim6, Tmed10, Tmem147, Tmem176a, Tmem183a, Tmem39b,
Tmpo, Tnc, Tpm4, Trappc10, Trappc6a, Tsc22d4, Tspan3, Tuba1b, Tubb4b, Tubb5, Uap1l1, Ube2l3, Umod, Uqcrh, Use1, Usp5, Vdac2, Wbp2, Ybx3, Ywhae, Ywhag, Zeb1, Zfand6, Zfp354a
